Gene set: GSE110248 1 V 5 ROMIDEPSIN HUMAN
Species: Homo sapiens
Database: Enrichr library RummaGEO DrugPerturbations 2025
Study: GSE110248
Set type: genes differentially expressed after treatment with a drug or compound
Resource: https://rummageo.com/

Up-regulated or higher (15):
- ADGRL1 (adhesion G protein-coupled receptor L1)
- APLP1 (amyloid beta precursor like protein 1)
- C2CD4C (C2 calcium dependent domain containing 4C)
- CGN (cingulin)
- DNM1 (dynamin 1)
- MPZL1 (myelin protein zero like 1)
- NGFR (nerve growth factor receptor)
- PCDH1 (protocadherin 1)
- PIP5KL1 (phosphatidylinositol-4-phosphate 5-kinase like 1)
- PPFIA3 (PPFI scaffold protein A3)
- PPM1J (protein phosphatase, Mg2+/Mn2+ dependent 1J)
- PTPRU (protein tyrosine phosphatase receptor type U)
- SLC4A11 (solute carrier family 4 member 11)
- SMIM10L2B (small integral membrane protein 10 like 2B)
- VWA1 (von Willebrand factor A domain containing 1)
